Organism: Homo sapiens
Source: Harmonizome dataset Tahoe Therapeutics Tahoe 100M Perturbation Atlas
Set type: drug perturbation
Association: gene-drug perturbation associations by differential expression of gene following drug perturbation
Measurement: gene expression by RNA-seq

Increased expression (100):
HSP90AA1, LDHA, AHNAK, HNRNPA2B1, VIM, INTS6, TPT1, CALM1, HSP90AB1, PABPC1, DYNC1H1, TPI1, SMAD3, ZSWIM6, CAVIN1, RBM39, PPP6R3, PTK2, HSPA8, RPS12, HSP90B1, ABL2, AKAP13, EEF2, SDC4,
CLTC, VCL, EIF4G2, HNRNPC, CALR, GLS2, HLA-B, FTL, SKP1, PDE8A, G3BP1, SPTBN1, SYCP2, RPS3, CD44, EPN2, DNAJC5, SFPQ, PPP1R12A, CANX, SEC31A, RAB10, SLC38A2, LRRFIP1, NBEAL1,
HSPH1, CPNE1, SIK3, LMNA, SQSTM1, GDI2, NUFIP2, OSBPL8, EIF2S2, HLA-A, PPFIBP1, TNPO1, FNBP4, CD59, UBR4, IQGAP1, TUBB4B, NAP1L1, CLIC1, CAMTA1, NFE2L1, GPR75-ASB3, ARHGAP21, CTNNAL1, ANKRD28,
RSAD2, RBM25, AP3B1, BAZ1A, RPL5, SEL1L, ZEB1, NAP1L4, SLC25A3, ARIH1, UBE2E2, PTP4A2, SPTAN1, GNAS, SMYD3, SP100, EPB41L2, SON, CEP290, KTN1, TOP2B, DEK, GPATCH2L, ASAP2, CAPRIN2

Decreased expression (100):
GAPDH, ZMYND8, FTH1, PLOD2, NEDD4, IGF2, SERPINE2, ERO1A, DNER, BASP1, DSCAM, HILPDA, PHLDB2, ITGA2, UACA, N4BP2L2, GPC5, IFIT2, DSE, IGFBP3, TANC2, FAM3C, SERPINE1, CNOT2, FMN1,
AKAP9, PAN3, SASH1, PDIA3, ATG7, FAM177A1, RSRC1, ERRFI1, P4HA1, NUP98, CDKAL1, RPLP1, IGF2BP2, SEMA3C, PRR16, LRRC49, IL1RAP, MTHFD1L, MARCKS, ANO6, CDH4, EGR1, TMEM41B, NAALADL2, IMMP2L,
NBEA, MAML2, MYO10, PCM1, DYNLRB1, IFIT3, NGLY1, ASH1L, ANKRD11, NAMPT, TMOD3, HOOK2, TMEM87A, RAB5A, CLEC2D, RAD51B, MAP4, TULP4, KLF4, ANKHD1, ABL1, NR3C1, ATF7IP, OGA, RICTOR,
MRC2, KMT5B, DHX29, MAP4K4, NHSL1, GNG12, CYFIP1, NFKBIZ, DHX34, CCDC88A, RAP1B, PRKD3, SIPA1L1, PBRM1, UBN2, SKIC3, ATXN3, NDRG1, ARHGEF28, UGCG, BIRC3, COA1, IGFBP4, MECP2, LAMB1

Gene set: LJI308_SW 1271
LJI308 perturbation in SW 1271 cell line (Tahoe Therapeutics)
